Organism: Homo sapiens
Source: Harmonizome dataset CM4AI KOLF21J CRISPRi Gene Perturbation Atlas
Set type: gene perturbation
Association: gene-gene perturbation associations by differential expression of gene A following perturbation of gene B
Measurement: gene expression by RNA-seq

Increased expression (274):
PIGZ, TNNI1, HGF, CNTNAP4, VSTM2B, PROB1, OR2AG2, CCL5, LRRC56, SLC15A5, BMP8A, NPSR1, C6orf58, PRODH2, GFRA4, TMPRSS11D, HLX, ELF4, SELPLG, HTR6, RP1L1, PROKR1, SLC26A7, SERPINA11, DNASE1L2,
TSGA13, ATG9B, CEP295NL, C11orf87, EPHB3, SGCG, LRTM1, TPH1, HIGD1C, ANXA2R, IFI27, PITX1, MNX1, CORIN, ICAM1, ASCL2, TP53INP2, FAM9B, PTGFR, ARSI, CA7, PARP10, OXCT2, CRH, TTLL2,
ATG4A, REM2, NMUR2, UBASH3A, PNLDC1, OXER1, CATSPERH, PSPN, FDXACB1, CLDN14, CLDN16, TRPC7, MGAT4D, DNAAF1, TAF9B, TBC1D3L, SLC2A2, SLC2A7, APOBEC3A, GRAMD2A, SMIM38, STRIT1, LIPT2-AS1, GSG1L2, ARMH2,
ZNF723, H2AC1, TEX46, INSYN2B, CHCT1, CFAP157, PLPP4, MARCHF10, TMPRSS6, TMPRSS5, SEMA3G, SCIMP, OR2A12, NR1I2, LDHAL6A, CCDC13, ZNF436, ISM2, TAS2R30, SLC22A16, TAS2R5, KLHL34, EXOC3L1, PGLYRP2, TMPRSS4,
NHLH1, XKR3, XKRX, IMPG2, CSAG3, SYT15, CCDC42, WDR93, COX8C, STARD6, SAMD15, PLVAP, ZMYND15, RETNLB, TIGD3, F2RL2, SPINK9, PSKH2, FAM209B, RRH, COL17A1, FBXO47, MLIP, GRK7, LYG2,
FCN3, SPATA32, DES, NGB, PCDHGB4, MYF5, MR1, NLRC4, EXTL1, EFCAB9, CHRNA6, SVOP, MSR1, LRRN4, WNT2, CNGB1, SMPD1, TEX29, BTG4, GOLGA8N, RIIAD1, GCNT3, GALNTL5, C10orf105, PLA2G2A,
PTPN20, MESP1, ERICH4, PDCD1LG2, ITGA8, TPTE2, VAV1, MOS, EFCC1, MYADML2, UPK1B, KCNJ11, TMEM151A, AGBL4, TMIGD2, RNF148, MAGEA12, CCDC166, PIK3C2G, NAT16, FOXP3, VTCN1, TICAM1, SLC8A3, IFITM10,
POU3F3, ANKRD62, PDGFRA, AHSG, GPRC5D, OR13A1, TMEM215, SHISA3, ANGPTL5, OR1B1, ZMYND10, IL18, HYAL3, TUBGCP6, PPIH, SLC26A5, CCT3, ID3, BRAT1, THY1, DENR, CTSV, AGER, KCNS1, KHNYN,
C7orf78, FAM117B, CHCHD1, RPL5, HS6ST2, PLEKHJ1, NAA10, CFAP43, SLIT2, NUP43, SNX16, EXOSC1, DMXL2, RSPH3, DUSP28, PLAAT1, INPP5A, CLDN11, HNRNPR, PCDHGA1, SLC25A19, SIRT3, SMIM8, NDUFC1, HTR1D,
CAMK2N2, CSNK1G2, CLK1, GTF3C2, WDR83OS, PRKAR2A, HMGN5, CCDC180, OCA2, SPDYE10, USP1, NOL9, NPAS1, ZNF493, BCOR, MTCH1, FBXL19, ARFGAP1, FBXL15, ARF1, IFT20, STX17, WDR48, FLNB, CSTPP1,
TENT4A, CLDN4, MRPS11, PLEKHB2, IRF3, NDUFS5, P4HTM, MSRA, HACD3, DHFR, RPAIN, PDPN, KMT5A, BUB1, C4orf36, VPS37C, NUP210L, DHX9, SEC14L1, PUS3, ARL6, SMN2, ANKAR, HSPA4

Decreased expression (117):
SPDYE17 EFHC2 ZNF599 USH1C USE1 OTOGL IL20RA UNC5A CEBPD CHRNA4 HSD11B1L VSTM2L MANSC4 TP73 SPTBN5 ASB14 MYCT1 LEP PPP1R36 THSD1 KCNJ10 GNRH1 MROH6 POSTN FLNC
OAZ3 TINCR GSDMA SCUBE2 LGALS14 CYP2C8 SEMA4F GPX2 OTOF EPOP KASH5 GREP1 CRYGS LRRC19 FAM186B CD96 TNFRSF1B PLEKHG4 CCDC194 KLHL35 ZNF136 AFAP1L2 MATN4 DUSP19 ZNF35
GTF2IRD2 RELL2 TRIM65 LIN9 EGLN3 GUCA1B THNSL2 ADGRB2 SAMD8 ZNF528 ZNG1A FMNL1 SLC15A1 TTLL11 HEXIM2 LRRC7 NEDD4L RAB15 ADAM10 LIMS1 ODR4 FRS3 PPIL3 ADAM9 RPS6KL1
SCOC SEPTIN1 CASTOR1 KLK8 SLC22A2 SPTB METTL1 EFCAB11 C19orf84 MAP1A FAM151B COLEC11 C1orf167 SAMD14 ELF3 MFSD6L XK RHBDL1 INPP5J TTC39A PPP1R26 PIP4K2B TBCCD1 NAALADL1 ABCA5
CBX5 REX1BD GIGYF2 WIPI2 RTN4 CLDND2 KLRG1 NLRC5 EEF2K DOCK10 ARHGEF33 ZNF675 IGSF9B TLE4 PRMT8 SOD1 SUB1

Gene list: UPF1
UPF1 regulator of nonsense transcripts homolog (yeast). This gene encodes a protein that is part of a post-splicing multiprotein complex involved in both mRNA nuclear export and mRNA surveillance. mRNA surveillance detects exported mRNAs with truncated open reading frames and initiates nonsense-mediated mRNA decay (NMD). When translation ends upstream from the last exon-exon junction, this triggers NMD to degrade mRNAs containing premature stop codons. This protein is located only in the cytoplasm. When translation ends, it interacts with the protein that is a functional homolog of yeast Upf2p to trigger mRNA decapping. Use of multiple polyadenylation sites has been noted for this gene. Alternative splicing results in multiple transcript variants. [provided by RefSeq, Jul 2014] (NCBI Entrez Gene Database, 5976)
